Perturbed factor: NPM1 (DataSet_04_058)
Species: Homo sapiens
Database: KnockTF
Method: differential expression after knockdown or knockout of a transcription factor or cofactor; direction is not given

Most changed genes, in the source's order (500):
SLC4A8, RGS22, PTPRD, SLC34A3, CAMKV, REEP1, RPH3A, C16orf46, EYS, RBMS3, PLD5, CREB3L1, RASA3, PCDHGA9, MAPK11, MB, CRISPLD1, FUT2, MUC7, APOC4, PHF21B, GNAO1, KRT31, PGM5, OLFML2B,
APOLD1, FOXD4, TRIM55, SACK1A, LGALS4, SYN1, ANKRD34B, TRIM31, PHKG1, WFDC3, LOC401242, PCDHA11, VNN3P, TM4SF18, CHST11, NHS, LHFPL5, PKHD1L1, ATP1A2, NTNG1, SNED1, NME1-NME2, ZIC5, HEYL, CCDC73,
PCDHA10, ADAMTSL3, KPNA7, COL11A1, OBSCN, LHFPL4, ADCY4, ABCA12, ZNF518B, OR51B4, ZNF534, CEACAM22P, LOC388242, ANXA1, LAMA1, TSSK4, NOL4, HOXA11, TRIM6, HIVEP3, MUC4, FERMT3, LGI2, ANO5, C20orf144,
ULBP1, HOXD3, DUOXA2, NAP1L2, KLF2, PRKX, GUSBP3, MRGPRX3, TMEM160, ADD2, ZNF880, CFH, SLC4A4, CLEC4M, GDPD2, GABBR2, MYLK3, SH2D6, BANK1, RAB39B, BCL6B, DCST2, ZNF418, SLC22A4, LPA,
GALNT12, AKT3, HBE1, SNPH, TNFSF13B, FGF1, PSG8, CBFA2T3, TAL1, GUCA2A, LOC643201, CD79A, SLC4A5, TAC3, CIMAP1D, RNASE10, RASGRP2, ICA1, STMN4, RBFOX1, IFT27, RIMS4, RNF112, LGR6, SPTBN5,
ARK2C, GPR180, CCDC144BP, PODN, EMILIN3, DCHS2, MGAM, LRP2, LOC653712, SPAG8, F9, WIPF1, LOC613038, GLOD5, NCALD, NLRP2, FA2H, VAT1L, FABP6, IFI27, SFRP5, DNAH10, CDC42EP2, GRIP1, CELSR1,
GPR143, PRR19, IL40, CHRDL2, DKKL1, ADAMTS17, SNORA22, ABI3BP, EPB41L4A, CLEC18C, PLA2G2A, MATN2, SLC13A2, TNFRSF1B, RAB27B, MCF2, ATP1A3, TRERF1, GSC, FAM171B, SGSM1, CD300A, HPSE, SCN4B, MMP23A,
PCDHA12, C5AR1, FIBCD1, FBXL9P, APOBEC3H, H2BC7, NPM1, SLAMF9, C9orf163, BCL2A1, SLC22A8, ALLC, LDOC1, LIMS3, PHEX, TLX1, SPOCK1, SAMSN1, RNF150, GRIN1, PXT1, COX6B2, TMEM150B, SPMIP6, ADAM2,
DPYSL3, ADPRH, CRHBP, ADAM8, NRSN1, SLC5A10, UBQLNL, WT1, ROBO2, VCX3B, TCF24, SHD, TMC4, MITF, CHD5, EXTL1, ACTG2, SNORA40, MTCP1, NRXN2, MAGIX, VSX1, SNX19, TREM1, C14orf39,
GAST, CTRB2, LBP, BCL2L14, LYZL2, LMX1A, PRICKLE2, HLA-DPA1, MAF, TUBA4B, CALCRL, ATP4A, PPP1R3F, GNAT2, LINC02880, POPDC2, CECR2, VSIG1, GATA1, AQP8, SLC1A1, TSHZ3, CFP, CHAC1, RSAD2,
SAA2, CAPN9, PI15, SYCP3, ASXL3, CASQ1, CPNE9, N4BP3, PCDH15, GABRA2, CCDC74B, PRDM8, SIGLEC11, SLC16A14, GRIK2, KRTAP4-4, CES4A, SLC22A13, LRRN4CL, HIC1, NLRP11, ZNF467, PNMA3, C11orf96, UGT2B15,
OR2L2, OR2J3, MBL1P, PCDHGA3, TUBB8, ZNF595, LRRC39, CDC42EP3, DNAH3, LPAR5, LAYN, THSD7A, CHRND, NT5M, HABP2, LY96, APOC2, MYL4, WNT7B, IL15, EPHA10, ANK1, CDH10, GFAP, PRR5L,
CHRM4, CKMT1A, NTSR1, RTN4RL2, RTBDN, EGF, MYO1F, CCNB3, KLHL30, TAS2R13, H2BC9, KNDC1, LTB, ZIC2, ZFR2, SHISA4, RGR, HTR1D, DND1, ALOX5AP, MGAT5B, CCDC81, DLX3, TLL2, NFATC4,
RASL12, KLC3, IL33R, SPINK4, BMP2, ARL11, PHYHIP, EPHB3, SMTNL2, RYR1, ITGBL1, DISP3, DEPDC1, GGT5, CDK14, FAM13C, KIF1A, HSD17B3, CKMT1B, ZC3H11D, RFESD, LAMC3, SLC1A3, RGS17, GPD2,
C1QL1, GFI1B, RTL1, CLIP4, HAPLN4, SH2D2A, P2RX1, CATSPER3, CHRNB2, MAGEA2B, MTRNR2L8, DCDC1, LEF1, MDH1B, FAM89B, DLX5, PRKCB, UGT1A6, TLR1, SOX8, ITGAM, ZNF763, ZNF423, TRIM73, KLHL32,
LAIR1, FBXW10B, C1orf54, PRR18, CASP1, IGSF9B, HRG, SLC15A1, SLC2A3, LBH, TUBA8, KRT7, F8, ADAM11, ATP6V0C, GPRC5B, PRKAR2B, ATP2C2, STON1-GTF2A1L, PAGE1, NEBL, AFM, PILRA, MYH7, IGFALS,
NEFH, CCL22, ETV2, GRIK5, APBA1, TSPAN11, COL12A1, TLX2, OPRD1, ARTN, TNN, COL10A1, GAD1, NCAN, CD101, NAV1, PRDM5, FLG, MYH15, GPR119, CD8A, CEP170P1, HYDIN, ANKRD55, MAMDC2,
SVEP1, SYNPO2L, KLK2, RSPH10B2, KCNS3, PRSS30P, PURG, WDR49, DNAH12, ALOX12B, CIITA, USH1G, NXPH4, LRIT3, SRPK3, FOXD2, PDCD1, LRRK2, SERPINB2, CYRIA, ODAD3, RASGEF1A, MUC12, TTTY10, PSG1,
LOC153910, KRTAP5-8, PCDHGC4, PCDHGB7, MAPK8IP2, PPP2R5A, AGR2, SNX15, DNASE1L2, FBN3, TRIM54, CLEC10A, TMEM121, KLK6, EFHB, FOSB, CCL14, C22orf23, ZNF395, C1orf53, MED12L, CTLA4, FPR3, HOXC6, IL23A,
PODNL1, ZNF804A, AGAP2, RPS27A, FAM167B, SLC12A5, DNAH7, CCR7, FGF18, CALR3, FOS, MAST1, KRT37, FAM81A, CAV2, NUCKS1, LAGE3, CPNE6, ADAMTS14, SYTL5, ABCA6, KRT13, SATL1, ERC2, AKR1B15
